Gene list: irinotecan-7535
Species: Homo sapiens
Database: Harmonizome dataset CMAP Signatures of Differentially Expressed Genes for Small Molecules
Set type: small molecule perturbation
Association: gene-small molecule associations by differential expression of gene following small molecule perturbation
Measurement: gene expression by microarray

Increased expression (100):
ATF3, TSPYL2, TNFSF9, EFNA3, PFKFB2, LEFTY1, EN2, NUPR1, BRD2, CXCL6, SAP18, DUSP1, PRDX2, FLRT3, SGK1, BAMBI, UCN, H2AC25, INSIG1, PMAIP1, FOS, RHOB, SAT1, RSL1D1, ZNF137P,
JUND, H2AX, ZNF468, DLX2, ULBP2, NGDN, LOC157562, IFI6, DYRK3, SHFL, CEL, LTB4R, RASSF1, PIDD1, CXCR4, PRDM2, EIF5, CDKN1C, RSRP1, H3-3B, HSPA2, SLC30A1, IFI30, HEXIM1, LSM4,
COL6A1, DIO3, GPER1, BTBD18, RPL31, H2AJ, PABPN1, IL11, IFT22, HBEGF, DNAL4, ZFP36L2, NXF1, CHCHD7, SCG5, RFPL3S, ABCF2, ADPRM, CDKN1A, TUBB2A, OSR2, MNX1, UTP25, ECE1, SIRT4,
CXCL2, SQSTM1, SMARCD3, RND1, FCER1G, CITED2, TOB2, SOWAHC, ELOVL4, RPS28, ADM, PAQR6, JUNB, PDE4DIP, MED18, AQP3, IL6, HOXB5, GADD45B, EMC3, FOXC1, TBL2, SYNGR3, KCNJ2, ING1

Decreased expression (99):
ABI3BP, ANKRD11, ANKRD17, ANKS1A, ARMCX5, ARSJ, ATXN2, BARD1, BCAR3, BNC2, BTAF1, BUB1B, CAB39, CEP192, CERT1, CHRM3, CHST15, CRYBG3, DOCK4, DTL, EFL1, ERBIN, FCHSD2, FNBP1L, FNDC3B,
GLI3, GPATCH2, GPHN, GRAMD1B, GRHL2, GSK3B, H1-3, HIVEP2, HMGA2, HOMER1, HS3ST3A1, JMJD1C, KAT6B, KIF15, KIF18A, KIF20B, LGR4, LMNB1, MAD1L1, MAP4K3, MEIS2, MGA, MINDY3, MKLN1, MNAT1,
MRTFB, MTCL1, NAV2, NBEA, NIPBL, NRIP1, OSBPL9, PHF21A, PHLPP1, PLEKHA5, PLPP3, POLR3B, POU2F1, PPARG, PPM1H, PPP1R12A, PRRG1, PTPN4, PUM1, PUM3, RAPGEF6, RBMS1, RCOR1, REV3L, SCAF8,
SEC24B, SEMA3A, SGMS1, SLC25A13, ST3GAL1, STAM, STX18, STX5, TACC2, TCF7L2, TENM4, TNS3, TPST1, TRPS1, TYW1, UVRAG, VEGFC, WDR70, YEATS2, ZC3H3, ZFHX4, ZMIZ1, ZNF248, ZNF33B
